Organism: Homo sapiens
Source: Harmonizome dataset CMAP Signatures of Differentially Expressed Genes for Small Molecules
Set type: small molecule perturbation
Association: gene-small molecule associations by differential expression of gene following small molecule perturbation
Measurement: gene expression by microarray

Increased expression (100):
APP, F3, UFL1, LIN7C, RIPK1, NNT, NFATC1, KATNBL1, MT1H, RAD17, CR1, MINDY3, WSB1, NR4A2, BCLAF1, SDC2, BRCA2, RPL7, ELF4, CEP85, HNRNPA1, MT1HL1, BCAP29, RSAD1, CD164,
JAG1, RALB, IL1B, CHD9, HPS1, IL18, ZC3H12A, DENND4A, SDHAF3, RIOK3, NBPF10, SOD2, HUS1, AZI2, SLC25A16, MOSPD2, VASP, TRAPPC11, TTF2, FAM3C, NDRG2, SLC8B1, NFKB2, MAPKBP1, EPB41L3,
NR1D2, RPS2, SKIC3, PPP1R16B, NBR1, SKIC8, GSE1, SEC23B, PIK3C2B, CCL20, ARHGAP32, PDE3B, KRIT1, ACSL4, ZNF280D, CD86, RAB3GAP1, AKR7A2, IGFBP7, MTM1, C2orf68, CITED2, AHR, CACNA2D3, FLRT2,
ANK2, SECISBP2, EPM2A, DERL1, IGF1R, FRMD4B, YWHAQ, NDE1, CPOX, CYB561, CLCC1, ATP2B1, RWDD3, GAB2, BLTP1, ELK1, APOC1, SLC35A3, FTH1, SCAF4, EGR3, SMC2, PPP1CB, SLC25A40, KCTD3

Decreased expression (99):
- ADAM23 (ADAM metallopeptidase domain 23)
- ADORA3 (adenosine A3 receptor)
- ANAPC2 (anaphase promoting complex subunit 2)
- ANKRD28 (ankyrin repeat domain 28)
- ARAP1 (ArfGAP with RhoGAP domain, ankyrin repeat and PH domain 1)
- ARID5A (AT-rich interaction domain 5A)
- ARID5B (AT-rich interaction domain 5B)
- ASB13 (ankyrin repeat and SOCS box containing 13)
- ASH1L (ASH1 like histone lysine methyltransferase)
- B4GALT2 (beta-1,4-galactosyltransferase 2)
- BATF (basic leucine zipper ATF-like transcription factor)
- CAPN1 (calpain 1)
- CBR1 (carbonyl reductase 1)
- CCNP (cyclin P)
- CCZ1 (CCZ1 vacuolar protein trafficking and biogenesis associated)
- CDK5 (cyclin dependent kinase 5)
- CENPM (centromere protein M)
- CER1 (cerberus 1, DAN family BMP antagonist)
- CFAP74 (cilia and flagella associated protein 74)
- CGRRF1 (cell growth regulator with ring finger domain 1)
- CHMP1A (charged multivesicular body protein 1A)
- CHRNB2 (cholinergic receptor nicotinic beta 2 subunit)
- CIC (capicua transcriptional repressor)
- CIDEC (cell death inducing DFFA like effector c)
- CLPB (ClpB family mitochondrial disaggregase)
- COQ6 (coenzyme Q6, monooxygenase)
- CPNE1 (copine 1)
- CRELD2 (CRELD disulfide isomerase 2)
- CRIPT (CXXC repeat containing interactor of PDZ3 domain)
- DCUN1D2 (defective in cullin neddylation 1 domain containing 2)
- DDIT3 (DNA damage inducible transcript 3)
- DECR2 (2,4-dienoyl-CoA reductase 2)
- DNAJC1 (DnaJ heat shock protein family (Hsp40) member C1)
- EDAR (ectodysplasin A receptor)
- EDEM2 (ER degradation enhancing alpha-mannosidase like protein 2)
- EGR2 (early growth response 2)
- EPX (eosinophil peroxidase)
- ERCC8 (ERCC excision repair 8, CSA ubiquitin ligase complex subunit)
- FANCE (FA complementation group E)
- GRPR (gastrin releasing peptide receptor)
- HP (haptoglobin)
- IP6K2 (inositol hexakisphosphate kinase 2)
- IRF2BP1 (interferon regulatory factor 2 binding protein 1)
- KCNS1 (potassium voltage-gated channel modifier subfamily S member 1)
- KYAT1 (kynurenine aminotransferase 1)
- LSP1 (lymphocyte specific protein 1)
- MAPK3 (mitogen-activated protein kinase 3)
- MED24 (mediator complex subunit 24)
- MOSPD3 (motile sperm domain containing 3)
- MPV17 (mitochondrial inner membrane protein MPV17)
- MRPL2 (mitochondrial ribosomal protein L2)
- MRPS27 (mitochondrial ribosomal protein S27)
- MSL2 (MSL complex subunit 2)
- MTHFS (methenyltetrahydrofolate synthetase)
- MYLIP (myosin regulatory light chain interacting protein)
- NCF1C (neutrophil cytosolic factor 1C (pseudogene))
- OCEL1 (occludin/ELL domain containing 1)
- OR1D2 (olfactory receptor family 1 subfamily D member 2)
- ORAI3 (ORAI calcium release-activated calcium modulator 3)
- PADI1 (peptidyl arginine deiminase 1)
- PAFAH1B3 (platelet activating factor acetylhydrolase 1b catalytic subunit 3)
- PCK2 (phosphoenolpyruvate carboxykinase 2, mitochondrial)
- PIGR (polymeric immunoglobulin receptor)
- PLEKHM2 (pleckstrin homology and RUN domain containing M2)
- PMM2 (phosphomannomutase 2)
- PSKH1 (protein serine kinase H1)
- PUDP (pseudouridine 5'-phosphatase)
- QRICH1 (glutamine rich 1)
- RAB1B (RAB1B, member RAS oncogene family)
- RPL13P5 (ribosomal protein L13 pseudogene 5)
- RTN3 (reticulon 3)
- RWDD2B (RWD domain containing 2B)
- SCAP (SREBF chaperone)
- SDAD1 (SDA1 domain containing 1)
- SDC4 (syndecan 4)
- SELP (selectin P)
- SERTAD3 (SERTA domain containing 3)
- SLC12A2 (solute carrier family 12 member 2)
- SLC25A22 (solute carrier family 25 member 22)
- SLC25A38 (solute carrier family 25 member 38)
- SLC35C1 (solute carrier family 35 member C1)
- SLC35H1 (solute carrier family 35 member H1)
- SLN (sarcolipin)
- SPX (spexin hormone)
- STAR (steroidogenic acute regulatory protein)
- STARD3 (StAR related lipid transfer domain containing 3)
- TAC3 (tachykinin precursor 3)
- TBL3 (transducin beta like 3)
- TCTN2 (tectonic family member 2)
- THBS4 (thrombospondin 4)
- TMEM184B (transmembrane protein 184B)
- TYW1 (tRNA-yW synthesizing protein 1 homolog)
- UBE2NL (ubiquitin conjugating enzyme E2 N like (gene/pseudogene))
- UBIAD1 (UbiA prenyltransferase domain containing 1)
- WDR44 (WD repeat domain 44)
- WDR46 (WD repeat domain 46)
- ZC3H3 (zinc finger CCCH-type containing 3)
- ZNF189 (zinc finger protein 189)
- ZNF197 (zinc finger protein 197)

Gene set: nicardipine-1600
